Organism: Homo sapiens
Source: Harmonizome dataset DeepCoverMOA Drug Mechanisms of Action
Set type: drug perturbation
Association: gene-small molecule associations by differential expression of gene following small molecule perturbation
Measurement: protein expression by mass spectrometry

High expression (100):
- USP19 (ubiquitin specific peptidase 19)
- AZGP1 (alpha-2-glycoprotein 1, zinc-binding)
- NR1D2 (nuclear receptor subfamily 1 group D member 2)
- CADPS2 (calcium dependent secretion activator 2)
- VGF (VGF nerve growth factor inducible)
- PIP (prolactin induced protein)
- SLF2 (SMC5/6 complex localization factor 2)
- MINDY2 (MINDY lysine 48 deubiquitinase 2)
- KLHDC3 (kelch domain containing 3)
- ALK (ALK receptor tyrosine kinase)
- COA5 (cytochrome c oxidase assembly factor 5)
- PLSCR1 (phospholipid scramblase 1)
- DALRD3 (DALR anticodon binding domain containing 3)
- ZNF57 (zinc finger protein 57)
- UBN1 (ubinuclein 1)
- ZNF367 (zinc finger protein 367)
- IQCJ-SCHIP1 (IQCJ-SCHIP1 readthrough)
- ZBED4 (zinc finger BED-type containing 4)
- SLC35A5 (solute carrier family 35 member A5)
- ZWINT (ZW10 interacting kinetochore protein)
- ZNF544 (zinc finger protein 544)
- ADCY10 (adenylate cyclase 10)
- SHC4 (SHC adaptor protein 4)
- ZNF446 (zinc finger protein 446)
- WSB1 (WD repeat and SOCS box containing 1)
- RNF145 (ring finger protein 145)
- HMGCR (3-hydroxy-3-methylglutaryl-CoA reductase)
- HYLS1 (HYLS1 centriolar and ciliogenesis associated)
- ERBB3 (erb-b2 receptor tyrosine kinase 3)
- FCHSD1 (FCH and double SH3 domains 1)
- PRIMPOL (primase and DNA directed polymerase)
- TMEM248 (transmembrane protein 248)
- SEMA3A (semaphorin 3A)
- HEXIM2 (HEXIM P-TEFb complex subunit 2)
- IFT88 (intraflagellar transport 88)
- NKAPD1 (NKAP domain containing 1)
- RNASEH2C (ribonuclease H2 subunit C)
- RNF167 (ring finger protein 167)
- LRRCC1 (leucine rich repeat and coiled-coil centrosomal protein 1)
- DPY19L2 (dpy-19 like 2)
- TNS2 (tensin 2)
- CALU (calumenin)
- TAF10 (TATA-box binding protein associated factor 10)
- SPC24 (SPC24 component of NDC80 kinetochore complex)
- KDELR1 (KDEL endoplasmic reticulum protein retention receptor 1)
- ZFP90 (ZFP90 zinc finger protein)
- BICRA (BRD4 interacting chromatin remodeling complex associated protein)
- RNF4 (ring finger protein 4)
- BAIAP2 (BAR/IMD domain containing adaptor protein 2)
- WRAP53 (WD repeat containing antisense to TP53)
- DERPC (DERPC proline and glycine rich nuclear protein)
- PCBD1 (pterin-4 alpha-carbinolamine dehydratase 1)
- BDP1 (BDP1 general transcription factor IIIB subunit)
- ZNF525 (zinc finger protein 525)
- MBP (myelin basic protein)
- LYRM1 (LYR motif containing 1)
- CNEP1R1 (CTD nuclear envelope phosphatase 1 regulatory subunit 1)
- PUM2 (pumilio RNA binding family member 2)
- KIAA0232 (KIAA0232)
- MCFD2 (multiple coagulation factor deficiency 2, ER cargo receptor complex subunit)
- TATDN2 (TatD DNase domain containing 2)
- NUCB1 (nucleobindin 1)
- DTWD2 (DTW motif tRNA-uridine aminocarboxypropyltransferase 2)
- ZNF92 (zinc finger protein 92)
- RCAN1 (regulator of calcineurin 1)
- FBXL3 (F-box and leucine rich repeat protein 3)
- SYDE2 (synapse defective Rho GTPase homolog 2)
- GINS4 (GINS complex subunit 4)
- CRELD1 (CRELD disulfide isomerase 1)
- GINS3 (GINS complex subunit 3)
- HDAC5 (histone deacetylase 5)
- BOLA1 (bolA family member 1)
- AKT1S1 (AKT1 substrate 1)
- TXNDC15 (thioredoxin domain containing 15)
- MYBL1 (MYB proto-oncogene like 1)
- BAZ2B (bromodomain adjacent to zinc finger domain 2B)
- ZNF28 (zinc finger protein 28)
- ZNF551 (zinc finger protein 551)
- ERICH5 (glutamate rich 5)
- NOL3 (nucleolar protein 3)
- PRR14L (proline rich 14 like)
- AP4S1 (adaptor related protein complex 4 subunit sigma 1)
- COMMD5 (COMM domain containing 5)
- MYZAP (myocardial zonula adherens protein)
- TMEM263 (transmembrane protein 263)
- CYB5D2 (cytochrome b5 domain containing 2)
- SETDB2 (SET domain bifurcated histone lysine methyltransferase 2)
- DNAJB5 (DnaJ heat shock protein family (Hsp40) member B5)
- HSH2D (hematopoietic SH2 domain containing)
- RPE (ribulose-5-phosphate-3-epimerase)
- PROSER3 (proline and serine rich 3)
- RPLP1 (ribosomal protein lateral stalk subunit P1)
- COL6A2 (collagen type VI alpha 2 chain)
- LRRC58 (leucine rich repeat containing 58)
- LRP4 (LDL receptor related protein 4)
- METTL25 (methyltransferase like 25)
- FDX1 (ferredoxin 1)
- GPATCH4 (G-patch domain containing 4 (gene/pseudogene))
- DPY30 (dpy-30 histone methyltransferase complex regulatory subunit)
- C9orf40 (chromosome 9 open reading frame 40)

Low expression (100):
- TP73 (tumor protein p73)
- ELK3 (ETS transcription factor ELK3)
- AKR1C3 (aldo-keto reductase family 1 member C3)
- SYN2 (synapsin II)
- ABHD3 (abhydrolase domain containing 3, phospholipase)
- TRMT2B (tRNA methyltransferase 2B)
- BOK (BCL2 family apoptosis regulator BOK)
- ZNF337 (zinc finger protein 337)
- ZNF600 (zinc finger protein 600)
- FAM241A (family with sequence similarity 241 member A)
- XBP1 (X-box binding protein 1)
- GREB1 (growth regulating estrogen receptor binding 1)
- FBF1 (Fas binding factor 1)
- METRN (meteorin, glial cell differentiation regulator)
- PLAU (plasminogen activator, urokinase)
- CABLES1 (Cdk5 and Abl enzyme substrate 1)
- NFE2L1 (NFE2 like bZIP transcription factor 1)
- AARS1 (alanyl-tRNA synthetase 1)
- EVI5L (ecotropic viral integration site 5 like)
- MED31 (mediator complex subunit 31)
- FKRP (fukutin related protein)
- TMEM39B (transmembrane protein 39B)
- TNFRSF21 (TNF receptor superfamily member 21)
- TBC1D16 (TBC1 domain family member 16)
- GCNT1 (glucosaminyl (N-acetyl) transferase 1)
- MPV17 (mitochondrial inner membrane protein MPV17)
- BBS7 (Bardet-Biedl syndrome 7)
- CUL9 (cullin 9)
- GDF15 (growth differentiation factor 15)
- SEC22A (SEC22 homolog A, vesicle trafficking protein)
- CEP290 (centrosomal protein 290)
- KLHL9 (kelch like family member 9)
- PHLDA3 (pleckstrin homology like domain family A member 3)
- SNX24 (sorting nexin 24)
- GAS2L1 (growth arrest specific 2 like 1)
- NDST1 (N-deacetylase and N-sulfotransferase 1)
- SERPINE1 (serpin family E member 1)
- BCLAF3 (BCLAF1 and THRAP3 family member 3)
- TANGO2 (transport and golgi organization 2 homolog)
- PIGO (phosphatidylinositol glycan anchor biosynthesis class O)
- TTC9C (tetratricopeptide repeat domain 9C)
- IGFBP6 (insulin like growth factor binding protein 6)
- TEPSIN (TEPSIN adaptor related protein complex 4 accessory protein)
- NEMP1 (nuclear envelope integral membrane protein 1)
- SPRED2 (sprouty related EVH1 domain containing 2)
- ABCA13 (ATP binding cassette subfamily A member 13)
- P2RX4 (purinergic receptor P2X 4)
- ZNF696 (zinc finger protein 696)
- SLC43A2 (solute carrier family 43 member 2)
- BBS2 (Bardet-Biedl syndrome 2)
- TBX3 (T-box transcription factor 3)
- MT-CO1 (mitochondrially encoded cytochrome c oxidase I)
- CCNE1 (cyclin E1)
- ZNF746 (zinc finger protein 746)
- PCLO (piccolo presynaptic cytomatrix protein)
- MADD (MAP kinase activating death domain)
- ZBTB41 (zinc finger and BTB domain containing 41)
- PLSCR3 (phospholipid scramblase 3)
- ZXDC (ZXD family zinc finger C)
- WIZ (WIZ zinc finger)
- TP53 (tumor protein p53)
- GDPGP1 (GDP-D-glucose phosphorylase 1)
- FBXL14 (F-box and leucine rich repeat protein 14)
- ACTN4 (actinin alpha 4)
- RLIM (ring finger protein, LIM domain interacting)
- IGSF8 (immunoglobulin superfamily member 8)
- ZNF189 (zinc finger protein 189)
- ZNF536 (zinc finger protein 536)
- SMARCC2 (SWI/SNF related BAF chromatin remodeling complex subunit C2)
- AGTRAP (angiotensin II receptor associated protein)
- PTPRU (protein tyrosine phosphatase receptor type U)
- ERCC6L2 (ERCC excision repair 6 like 2)
- RBPJL (recombination signal binding protein for immunoglobulin kappa J region like)
- HERC3 (HECT and RLD domain containing E3 ubiquitin protein ligase 3)
- PLAUR (plasminogen activator, urokinase receptor)
- OASL (2'-5'-oligoadenylate synthetase like)
- CYP4F11 (cytochrome P450 family 4 subfamily F member 11)
- HDAC8 (histone deacetylase 8)
- VWA5A (von Willebrand factor A domain containing 5A)
- CENPT (centromere protein T)
- TUFT1 (tuftelin 1)
- SNX19 (sorting nexin 19)
- CEP57 (centrosomal protein 57)
- TXNDC11 (thioredoxin domain containing 11)
- DISP2 (dispatched RND transporter family member 2)
- ST3GAL4 (ST3 beta-galactoside alpha-2,3-sialyltransferase 4)
- ZBTB49 (zinc finger and BTB domain containing 49)
- DKK1 (dickkopf Wnt signaling pathway inhibitor 1)
- HEXD (hexosaminidase D)
- ZNF561 (zinc finger protein 561)
- EPHA5 (EPH receptor A5)
- TRAF5 (TNF receptor associated factor 5)
- PLD1 (phospholipase D1)
- TNKS2 (tankyrase 2)
- BDNF (brain derived neurotrophic factor)
- TOR2A (torsin family 2 member A)
- LYST (lysosomal trafficking regulator)
- SEC11C (SEC11 homolog C, signal peptidase complex subunit)
- HTT (huntingtin)
- MCPH1 (microcephalin 1)

Gene list: BMS309403
Link: https://pubchem.ncbi.nlm.nih.gov/compound/16122583
